Organism: Homo sapiens
Source: Harmonizome dataset Carcinogenome Chemical Perturbation Carcinogenicity Signatures
Set type: small molecule perturbation
Association: gene-small molecule perturbation associations by differential expression of gene following small molecule perturbation
Measurement: gene expression by L1000 assay

Increased expression (15):
- P4HTM (prolyl 4-hydroxylase, transmembrane)
- ABCC5 (ATP binding cassette subfamily C member 5)
- BZW2 (basic leucine zipper and W2 domains 2)
- TIAM1 (TIAM Rac1 associated GEF 1)
- HOXA10 (homeobox A10)
- CBR3 (carbonyl reductase 3)
- RPP38 (ribonuclease P/MRP subunit p38)
- LPAR2 (lysophosphatidic acid receptor 2)
- NOSIP (nitric oxide synthase interacting protein)
- CEP57 (centrosomal protein 57)
- SYNE2 (spectrin repeat containing nuclear envelope protein 2)
- CIAO3 (cytosolic iron-sulfur assembly component 3)
- MCOLN1 (mucolipin TRP cation channel 1)
- KIF20A (kinesin family member 20A)
- GSTZ1 (glutathione S-transferase zeta 1)

Decreased expression (20):
- ADI1 (acireductone dioxygenase 1)
- MRPS2 (mitochondrial ribosomal protein S2)
- LDHD (lactate dehydrogenase D)
- HERPUD1 (homocysteine inducible ER protein with ubiquitin like domain 1)
- FAIM (Fas apoptotic inhibitory molecule)
- CNDP2 (carnosine dipeptidase 2)
- SLC7A5 (solute carrier family 7 member 5)
- CD320 (CD320 molecule)
- CDC20 (cell division cycle 20)
- KDM3A (lysine demethylase 3A)
- TLCD3A (TLC domain containing 3A)
- SLC35F2 (solute carrier family 35 member F2)
- TRIB3 (tribbles pseudokinase 3)
- ISOC1 (isochorismatase domain containing 1)
- EGF (epidermal growth factor)
- CDKN1B (cyclin dependent kinase inhibitor 1B)
- CCNB1 (cyclin B1)
- USP6NL (USP6 N-terminal like)
- TES (testin LIM domain protein)
- CXCR5 (C-X-C motif chemokine receptor 5)

Set: CRCGN012_HEPG2_24H:D19
g-butyrolactone 39.2 um perturbation at 24 h in HEPG2 (Carcinogenome)
